CPC008 MCF7 6H-ncgc00165199-01-10.0
Homo sapiens, Enrichr library LINCS L1000 Chem Pert

Set type: genes differentially expressed after treatment with a drug or compound
Resource: https://clue.io/

Up-regulated or higher (60):
HNRNPA3, RASA1, ARHGAP35, ZNF821, ZNF83, EI24, COPE, CCND2, NOX1, SZRD1, GP9, NPM1, CARD8, KIR3DL1, GMFB, RSU1, PTN, CNPPD1, INKA2, DAPK1, PNP, ABHD2, GHR, KIF15, ODR4,
IL12A, ATG4A, APRT, ATP6V0A1, PCLAF, DDX27, ANK1, CPNE6, APBB2, ASAP3, SLC1A4, C1orf116, BICD2, DYRK2, DHRS12, CEP104, EN1, ITIH4, IFNGR1, NOP14-AS1, P4HA2, ENTPD4, EIF3B, ACO2, HFE,
CAD, ZNF862, ZNF91, SMC3, C2orf72, NFIB, ARHGAP33, SND1-IT1, TAF1A, HHEX

Down-regulated or lower (47):
- ACHE (acetylcholinesterase (Yt blood group))
- ADD3 (adducin 3)
- ADRB2 (adrenoceptor beta 2)
- ALX3 (ALX homeobox 3)
- APEH (acylaminoacyl-peptide hydrolase)
- ARHGAP25 (Rho GTPase activating protein 25)
- ARHGAP35 (Rho GTPase activating protein 35)
- ARSL (arylsulfatase L)
- ASMT (acetylserotonin O-methyltransferase)
- ASPN (asporin)
- ATP6V0E1 (ATPase H+ transporting V0 subunit e1)
- ATP9A (ATPase phospholipid transporting 9A)
- BCL7A (BAF chromatin remodeling complex subunit BCL7A)
- BLOC1S1 (biogenesis of lysosomal organelles complex 1 subunit 1)
- CAPRIN1 (cell cycle associated protein 1)
- CASP10 (caspase 10)
- CCP110 (centriolar coiled-coil protein 110)
- CD3G (CD3 gamma subunit of T-cell receptor complex)
- CD4 (CD4 molecule)
- CD7 (CD7 molecule)
- CDK10 (cyclin dependent kinase 10)
- CEP57 (centrosomal protein 57)
- CISD1 (CDGSH iron sulfur domain 1)
- CNDP2 (carnosine dipeptidase 2)
- DGKE (diacylglycerol kinase epsilon)
- ECEL1 (endothelin converting enzyme like 1)
- FBXO11 (F-box protein 11)
- FUBP1 (far upstream element binding protein 1)
- GAR1 (GAR1 ribonucleoprotein)
- GPD2 (glycerol-3-phosphate dehydrogenase 2)
- GPR161 (G protein-coupled receptor 161)
- HESX1 (HESX homeobox 1)
- KCNJ12 (potassium inwardly rectifying channel subfamily J member 12)
- KPNA6 (karyopherin subunit alpha 6)
- LMO4 (LIM domain only 4)
- LOC100508797
- NQO2 (N-ribosyldihydronicotinamide:quinone dehydrogenase 2)
- PGRMC1 (progesterone receptor membrane component 1)
- PLSCR2 (phospholipid scramblase 2)
- PLSCR4 (phospholipid scramblase 4)
- REX1BD (required for excision 1-B domain containing)
- RFX5 (regulatory factor X5)
- SATB1 (SATB homeobox 1)
- SLC29A1 (solute carrier family 29 member 1 (Augustine blood group))
- TIMM9 (translocase of inner mitochondrial membrane 9)
- TRAPPC6A (trafficking protein particle complex subunit 6A)
- USP14 (ubiquitin specific peptidase 14)
